# BRD-K55402144

Organism: Homo sapiens
Source: Harmonizome dataset LINCS L1000 CMAP Chemical Perturbation Consensus Signatures
Set type: small molecule perturbation
Association: gene-small molecule associations by differential expression of gene following small molecule perturbation
Measurement: gene expression by L1000 assay

Increased expression (149):
POLR1E, NAT10, NOL9, DDX56, WNT5B, ABCC6, RAB15, GOT2, DUS1L, GSTM5, B4GALT5, DIDO1, SCRN1, NPLOC4, BRD3OS, FAM20B, MCRS1, PSMB4, SMAGP, GPR3, OXLD1, ATIC, CLEC5A, BCS1L, CSTPP1,
PDCD11, SERPINB3, EIF4B, TRRAP, IFT88, BAZ1B, ROS1, GCN1, MOK, SCGB1A1, ANAPC1, TRANK1, ANXA11, TAFAZZIN, EEF2KMT, AEBP1, STK39, FOXK2, FHIP2B, COPZ1, TSKU, ZC3H4, CNP, RUVBL1, TRAF3,
PTPRT, DCHS2, GPS1, SLC27A2, EIF3G, RBMX, FAAP100, NFX1, C2CD3, CST7, MZT2A, PSTPIP1, GALT, KIR3DL1, ZDHHC4, PYCARD, AKAP12, HK1, SLC25A15, NSD1, KIR3DL3, NLRP1, HUWE1, EPHB1, LINC00623,
PPIL2, CPA3, ROCK2, STOML2, COASY, TRPM2, KAT2A, PSME3, MCM7, SRM, RAI14, PRB4, CUL1, PAAF1, TAPBP, FXYD5, LTBP2, ATP12A, CD96, ECH1, NLRX1, C1orf35, IKBKB, COA3, MFAP2,
MRPS27, NDUFAF3, GNAZ, PPP2R2D, CYP26A1, ZNF609, XYLT2, LARP4B, CYP27A1, SRBD1, RAD54L2, NTHL1, DKC1, RING1, RANBP1, UCP2, WDR73, ADRM1, CYP2A6, SCN8A, PHB2, BATF, SSTR4, NLE1, TRIM14,
VPS33B, NEK3, SPTLC3, NUDT18, NAALADL1, B3GALT5, UBIAD1, PDS5B, GALE, CA1, GPN2, FGGY, NSMAF, ARL4C, STATH, MGAT5, HOXB5, CUTC, NIT1, E2F4, DYNC2I1, PGLYRP4, H3C1, TRPC2

Decreased expression (178):
SH3YL1, PDIA3, IFRD1, SERINC1, MOAP1, LAMA3, SLC31A1, TMED5, RSRP1, CNOT8, SYNE2, HIF1A, PSAT1, EDIL3, DNAJB6, RAB5A, USP33, BAG3, EIF2AK3, DMTF1, CTH, SLC33A1, DYRK3, RNF11, MEX3C,
DPYSL2, SNAP23, VCPKMT, ACBD3, CCNG2, UTP3, LY96, METRN, ARL8B, SLC35A5, THAP9-AS1, DNASE2, NRBF2, LAPTM4A, MEF2D, USP32P2, HSPA4L, CSGALNACT2, AASS, UGDH, FKBP14, SEC24D, DBT, SCPEP1, MAFK,
CDKN2D, MMUT, HERPUD1, BCAS2, CHGA, RAP2A, ALDH6A1, ENPP2, TRIM23, WASL, SC5D, TMEM184C, HMGB2, SPINK1, PRPF38B, SPAG9, IDI1, CHIC2, LAT2, CSNK1G3, TAF1A, PIGA, RAB8B, KCTD12, BCAT1,
DAAM1, PIK3C2A, PIP5K1A, EIF1AX, DLST, ZNF768, FLRT2, GMNN, RAB33B, RAD21, ABI1, VAPA, DNAJB4, HBP1, CTBS, RMND5A, TMED7, WDR47, TOB1, MAP3K13, CD200, HCFC2, GAP43, YTHDC1, GDAP2,
ERP29, ARID4B, SSR1, GATA6, SUCO, IRF8, ATG2B, MYL12A, RIOK3, RNF103, ATF7IP2, BCL6, SLC25A46, IDH1, CYP51A1, HSPA5, BCL10, UGCG, ATP8A1, TMED2, KDM3A, DNAJB9, TMEM59, IFT20, PAQR3,
B4GALT4, HAUS3, DNAJC3, NR1D2, TBC1D15, PGM3, HSD17B7, RND1, UBE2D1, WRN, ABCA8, TFB2M, ATG3, VEZF1, SUMO1, ISCU, CMTM6, CHKA, GCDH, ARHGEF3, COLQ, ARPC3, PLLP, MCUB, FAM3C,
ATF4, PSPH, ATP6AP2, RAD17, MARCHF3, CRYZ, ELF2, PPP1CC, ING1, ZNF419, EIF1B, RDH11, VPS8, INSIG2, CHORDC1, PNRC1, SNX24, MSMO1, CGRRF1, CD46, PEG3, RABGGTB, SHOC2, SNAPC1, KIF3A,
MEF2A, GNS, CCDC47
